Set: Procainamide (hydrochloride)_CHP-212
Species: Homo sapiens
Database: Harmonizome dataset Tahoe Therapeutics Tahoe 100M Perturbation Atlas
Description: Procainamide (hydrochloride) perturbation in CHP-212 cell line (Tahoe Therapeutics)
Set type: drug perturbation
Association: gene-drug perturbation associations by differential expression of gene following drug perturbation
Measurement: gene expression by RNA-seq

Increased expression (100):
- LSAMP (limbic system associated membrane protein)
- HSP90AB1 (heat shock protein 90 alpha family class B member 1)
- NRG1 (neuregulin 1)
- AKAP12 (A-kinase anchoring protein 12)
- PDE4D (phosphodiesterase 4D)
- NALF1 (NALCN channel auxiliary factor 1)
- CTNNB1 (catenin beta 1)
- RPS12 (ribosomal protein S12)
- CEMIP (cell migration inducing hyaluronidase 1)
- RPS6 (ribosomal protein S6)
- DPH6 (diphthamine biosynthesis 6)
- VMP1 (vacuole membrane protein 1)
- RPL37A (ribosomal protein L37a)
- ITPRID2 (ITPR interacting domain containing 2)
- YWHAE (tyrosine 3-monooxygenase/tryptophan 5-monooxygenase activation protein epsilon)
- SET (SET nuclear proto-oncogene)
- SCN9A (sodium voltage-gated channel alpha subunit 9)
- RPL21 (ribosomal protein L21)
- NUCKS1 (nuclear casein kinase and cyclin dependent kinase substrate 1)
- ST6GALNAC3 (ST6 N-acetylgalactosaminide alpha-2,6-sialyltransferase 3)
- TOP2A (DNA topoisomerase II alpha)
- EXT1 (exostosin glycosyltransferase 1)
- REST (RE1 silencing transcription factor)
- HNRNPDL (heterogeneous nuclear ribonucleoprotein D like)
- CENPF (centromere protein F)
- RPS2 (ribosomal protein S2)
- ZMYND8 (zinc finger MYND-type containing 8)
- LIMS1 (LIM zinc finger domain containing 1)
- SMARCC1 (SWI/SNF related BAF chromatin remodeling complex subunit C1)
- SLC25A37 (solute carrier family 25 member 37)
- NPM1 (nucleophosmin 1)
- TPT1 (tumor protein, translationally-controlled 1)
- ZFP36 (ZFP36 zinc finger CCCH-type)
- LGR5 (leucine rich repeat containing G protein-coupled receptor 5)
- RFC3 (replication factor C subunit 3)
- MKI67 (marker of proliferation Ki-67)
- TPST1 (tyrosylprotein sulfotransferase 1)
- BABAM2 (BRISC and BRCA1 A complex member 2)
- VEGFA (vascular endothelial growth factor A)
- EFNA5 (ephrin A5)
- PELI1 (pellino E3 ubiquitin protein ligase 1)
- ATRX (ATRX chromatin remodeler)
- CRH (corticotropin releasing hormone)
- LRRFIP1 (LRR binding FLII interacting protein 1)
- NFE2L1 (NFE2 like bZIP transcription factor 1)
- HNRNPU (heterogeneous nuclear ribonucleoprotein U)
- RPTOR (regulatory associated protein of MTOR complex 1)
- CHRM3 (cholinergic receptor muscarinic 3)
- SLITRK6 (SLIT and NTRK like family member 6)
- CPED1 (cadherin like and PC-esterase domain containing 1)
- PHF3 (PHD finger protein 3)
- NAP1L1 (nucleosome assembly protein 1 like 1)
- GMDS (GDP-mannose 4,6-dehydratase)
- HDAC8 (histone deacetylase 8)
- CLIC4 (CLIC family member 4)
- RPL36A (ribosomal protein L36a)
- TPM3 (tropomyosin 3)
- LUC7L2 (LUC7 like 2, pre-mRNA splicing factor)
- LUC7L3 (LUC7 like 3 pre-mRNA splicing factor)
- DNAJC5 (DnaJ heat shock protein family (Hsp40) member C5)
- GBE1 (1,4-alpha-glucan branching enzyme 1)
- MAML2 (mastermind like transcriptional coactivator 2)
- FN1 (fibronectin 1)
- TCF12 (transcription factor 12)
- DCAF7 (DDB1 and CUL4 associated factor 7)
- SETD5 (SET domain containing 5)
- RPL17-C18orf32 (RPL17-C18orf32 readthrough)
- PTPN11 (protein tyrosine phosphatase non-receptor type 11)
- CEP112 (centrosomal protein 112)
- CSNK1A1 (casein kinase 1 alpha 1)
- ZFP36L1 (ZFP36 like 1 zinc finger CCCH-type)
- SETD2 (SET domain containing 2, histone lysine methyltransferase)
- SPAG16 (sperm associated antigen 16)
- RAD51B (RAD51 paralog B)
- DDX24 (DEAD-box helicase 24)
- BCLAF1 (BCL2 associated transcription factor 1)
- RPS6KA3 (ribosomal protein S6 kinase A3)
- LRFN5 (leucine rich repeat and fibronectin type III domain containing 5)
- EGLN1 (egl-9 family hypoxia inducible factor 1)
- THOC2 (THO complex subunit 2)
- CDH13 (cadherin 13)
- PHOX2B (paired like homeobox 2B)
- DIAPH2 (diaphanous related formin 2)
- SENP6 (SUMO specific peptidase 6)
- NREP (neuronal regeneration related protein)
- PTGS2 (prostaglandin-endoperoxide synthase 2)
- SRRM2 (serine/arginine repetitive matrix 2)
- NDEL1 (nudE neurodevelopment protein 1 like 1)
- PSMA7 (proteasome 20S subunit alpha 7)
- MEF2A (myocyte enhancer factor 2A)
- PTPRD (protein tyrosine phosphatase receptor type D)
- SCAF11 (SR-related CTD associated factor 11)
- PRRC2C (proline rich coiled-coil 2C)
- ERC1 (ELKS/RAB6-interacting/CAST family member 1)
- RSF1 (remodeling and spacing factor 1)
- STC1 (stanniocalcin 1)
- EGFR (epidermal growth factor receptor)
- VPS13B (vacuolar protein sorting 13 homolog B)
- LAMB1 (laminin subunit beta 1)
- POFUT4 (protein O-fucosyltransferase 4)

Decreased expression (100):
IGF2 DDX1 GAPDH HSPA5 VIM WDR45B SYT1 MBNL2 OGA NPEPPS VCL RBPJ SCD ARIH1 MED13 CDH10 COL3A1 TMSB10 FMN1 EEF2 ANXA2 IGF2BP2 KDM3A CLTC SPAG9
MYH9 UBR5 NDRG1 ACBD3 APP RPLP1 P4HB CTNND1 BSG GNAS MARCHF6 AUTS2 RPL35A GARS1 RNF213 HNRNPC ARF1 PIAS2 ARPC2 LAMC1 RPS6KC1 TRIB2 LMNA SSBP2 HELZ
GULP1 TENT5A EIF1 ASH1L WIPF2 MARCKS CDC27 CABIN1 CSDE1 LMAN1 TNRC6B ZMIZ1 MMP2 UBAP2L RAB30 TOP1 SMCHD1 HAND2 LPIN1 GATAD2B PTGES2 CNOT1 GNA13 TTC3 AHNAK
SLC38A2 ACTG1 GOLGB1 HUWE1 SLC25A36 ARHGAP5 POTEF GDF15 CSNK1G1 RBM20 SEC24D NRIP1 TAF1D KDM2A ZMYM2 S100A6 AP3B1 MBTD1 PHIP P4HA1 CADM1 RFX7 USP36 RPL4 MAP1B
